Silenced gene: SPATC1L
Species: Homo sapiens
Database: CM4AI KOLF21J CRISPRi Gene Perturbation Atlas, Harmonizome

Up-regulated genes (269):
SPP1, HNF1A, SLC3A2, UPB1, RBMXL3, RPS8, CEP19, PIGR, CDH10, ACOT1, TRIM74, WDR89, PTX4, GUCY2F, RNF17, CHRNA6, ATP5MC2, P2RX6, EIF2AK4, MR1, NUAK2, TPSD1, GRAPL, CPLANE2, PNMA8C,
NDST4, LRRC31, DUSP8, HEATR9, OR52E4, BMP5, OR10AG1, UBXN10, CABP7, IL6, CYS1, SLC60A1, DBH, ABCA12, GPR149, OR14A2, ANKRD35, ENTPD8, LIF, BBS5, CHRNA2, SLC22A25, C1QL2, PTPRH, EREG,
CINP, PCDHGA12, POLR3F, C7orf57, ELAVL4, SPDYE16, CFAP206, NTN5, IL32, MEOX1, HHEX, LY6G6C, NRSN2, MAB21L2, GUCA1C, SPINT4, BSX, CA3, TEX36, LRP2, CCL15, RNASEH1, GIMAP8, TEKT5, NT5C1B,
OVOL1, SEZ6L, AADACL4, GABRG2, BCO1, PCDHB7, CEP350, SLC25A52, TEX29, EPCIP, DYTN, TOPAZ1, LOC124906010, VWF, MCOLN1, TRIM29, RPS7, TIA1, GINS1, PKDREJ, LDLRAD2, USH1G, NRAP, MAB21L3, PI16,
NUTM2D, TIMD4, CNGB1, ABHD15, PLA2G5, HCLS1, SEC62, LIN28A, EQTN, NSG1, COLEC10, TMEM31, ADAM8, RRH, TPTE, GK3, PPY, DAPL1, FIBCD1, SLC37A2, SEMG1, CABP4, LBX2, EDN2, KCNA6,
ZNF98, ZMYM4, HYLS1, CD68, ACP2, PYM1, SKOR2, MESP1, SMCR8, TBXT, GUCY2D, DMBX1, ODF1, GET4, THPO, FOXD1, DUSP10, HLF, LPAR5, ECHS1, BMP8B, TMEM156, PGM5, APOF, APOL6,
DRD2, CBR3, PRPH, RPL32, SIGLEC9, TBC1D28, PSKH2, GPRC5A, CHADL, ARHGAP19, ALDH3B1, ZC3H11C, SLC1A7, CAPSL, GLYATL3, RGS22, LRP5, PLIN4, EEF1A1, MPIG6B, MMP13, UPP2, LHPP, BST1, ADAM21,
ALG10B, POPDC2, ZNF503, IGFBP7, MAGEB17, ARNT, URB2, TAF9B, METTL22, DYDC1, KIF4B, ALKBH3, PECAM1, TAS1R1, IL17C, S100A1, CES4A, PROKR1, VCX3A, PTTG2, NDRG1, ITIH2, CHD4, EFCAB12, SESN1,
CTAG2, ZKSCAN4, HLA-DMB, TPM3, TADA3, IGFL2, GPATCH1, SLC35G6, EYS, DPF3, DDHD1, EVL, GFRAL, CCL17, SPEF2, WNT16, ARHGAP30, C2CD4B, CYP2C19, HTRA4, APOA2, WNT8B, SIRPB1, STEAP4, GTPBP3,
ZNF132, TMEM176A, TMEM72, ADRB3, ADGRG7, ISLR2, DYRK1B, RBPMS2, TNMD, ATN1, ACSM5, SHISA6, SLX1A, THEMIS, ABCA4, TLCD4, GCSAML, GPR26, SRRM5, TPPP3, PHOSPHO1, MTCL1, PCBP1, TRIM77, KCNS1,
NXF2B, TDRD6, HAS1, PTCRA, ITPKC, CFHR4, MUC5AC, MRPL37, SPATA31G1, WDR87, IRF7, MYOZ2, ZNF700, MYOM3, LRRC43, FBXO40, ABCB11, PTPRQ, ADAT3
